Organism: Mus musculus
Source: Enrichr library Gene Perturbations from GEO
Set type: genes differentially expressed after knockdown, knockout, mutation or overexpression of the named gene
Resource: http://www.ncbi.nlm.nih.gov/geo/

Up-regulated or higher (268):
1110059G02Rik, 1700025G04Rik, 2210419D22Rik, 2610528J11Rik, Acaa1a, Acadm, Acod1, Actn4, Agrn, AIM1, Aldoc, Alpl, Anpep, Ap1m2, Aqp5, Arhgap44, Arhgef16, Arhgef3, Atp10d, Atp1a1, Atp1b1, Atp6v1c2, B9d1, Bbln, Btg1,
Bzw2, C3, Caskin2, Cbr2, Ccdc120, Ccrl2, Cd14, Cd82, Cd9, Cdc42ep4, Cdhr1, Cebpb, Chchd10, Chi3l1, Chmp6, Chrnb1, Cib2, Cish, Cited4, Ckmt1, Cldn3, Clic6, Clip4, Cmtm8, Col2a1,
Col9a2, Cpm, Csn1s1, Csn3, Ctf1, Ctnnbip1, Ctsh, Cyb561, Cyp2f2, Dact2, Dag1, Dcxr, Dmrta2, Eeig1, Efna5, Lbp, Elf5, Eps8l2, Esrp1, Esyt3, Fbxo32, Fgfrl1, Fnbp1l, Foxc1, Foxq1,
Fxyd3, G0s2, Gab1, Gabrp, Gas6, Gata3, Gch1, Gdpd3, Gm9983, Gmds, Gmpr, Grb7, Gsta4, H19, H3f3b, Hacd3, Hey1, Hid1, Homer2, Hp, Icam1, Id1, Ifnlr1, Igf2, Igfals,
Igfbp5, Igsf3, Il13ra1, Insl6, Irak3, Irx1, Irx2, Irx3, Irx5, Itgb4, Kcnk1, Kctd1, Kit, Klf7, Klk10, Krt14, Krt18, Krt19, Krt90, Krtcap3, Lamb3, Large2, Lcn2, Lgals3, Llgl2,
Lrg1, Lrrc8d, Ltf, Lurap1l, Lypd3, Lypla2, Mettl26, Mfge8, Mfsd2a, Mgp, Mgst1, Mif4gd, Mir205hg, Mmp15, Mrpl38, Mrps12, Msc, Mtss1, Nfib, Nherf1, Nme3, Nme5, Noxo1, Nrbp2, Nrep,
Nt5c, Nuak2, Nup210, Nup85, Orm1, Orm2, Pak3, Palmd, Papln, Papss1, Pdlim3, Pdzk1ip1, Pgcka1, Pglyrp1, Pik3r1, Plekhb1, Plekhs1, Plpp2, Pnpla2, Ppp1r3c, Prelp, Psme1, Ptprf, Rab25, Rab3d,
Rac3, Ralgds, Rassf10, Retreg1, Rin2, Rassf4, Ripk4, Rnf130, Rp9, Rpl22, Rps6ka1, S100a1, S100a8, S100a9, Saa1, Saa2, Saa3, Sack1h, Sbk1, Scara5, Scd1, Sdr39u1, Sema4a, Serinc2, Serinc3, Serpine2,
Sfrp1, Sftpd, Sgk1, Spp1, Sh3bp2, Shroom1, Slc15a2, Slc25a10, Slc2a6, Slc39a11, Slc39a4, Slc44a3, Slc45a3, Slc5a8, Smox, Smpdl3b, Sod2, Sort1, Sox10, Sox9, Spint1, Sptbn2, St14, Stard10, Stard5,
Stc2, Stxbp2, Sumo2, Syne4, Syngr2, Tacstd2, Tecr, Tfap2b, Tfap2c, Tjp3, Tlr2, Tmc4, Tmem200b, Tmem238, Tmem51, Tmem94, Tmprss2, Tnk1, Tob1, Lcp1, Tprn, Trf, Tril, Trim47, Trp63,
Trps1, Tspan14, Tspan33, Tst, Ttc39a, Unc13b, Urah, Vdr, Vgll4, Wdr6, Wfdc18, Wfdc2, Wnt5b, Wwc1, Xbp1, Zc2hc1a, Zfp637

Down-regulated or lower (332):
1810055G02Rik, 4930533K18Rik, A730054J21Rik, Acta1, Acta2, Actg2, Adamts2, Adamts4, Adora2b, Adprh, Aebp1, Agpat4, Agtr1a, Aif1l, Ak1, Akap12, Akr1b8, Angptl2, Anxa5, Aoc3, Apol9b, Areg, Ass1, Axl, Bcat1,
Bdh2, Bgn, Bicc1, Blvrb, Bmper, C1qtnf2, C2, Calm3, Camk2n2, Castor1, Cbr3, Ccdc80, Ccl11, Ccl2, Ccl3, Ccl4, Ccl7, Ccl8, Ccn2, Ccn4, Ccnd2, Ccng1, Cd248, Cdkn1a, Cdkn2a,
Cdkn2b, Cdr2, Cemip, Cercam, Ch25h, Chst12, Clec4n, Cnrip1, Col15a1, Col18a1, Col1a1, Col4a1, Col4a2, Col5a1, Col8a1, Coxfa4l3, Cpxm1, Crlf1, Crtap, Csf1, Csrp2, Cthrc1, Ctsk, Cxcl14, Cyth3,
Dcn, Ddah1, Ddit3, Degs1, Des, Dkk3, Dmpk, Dpp7, Dpysl3, Dusp1, Dzip1l, Edn1, Egr2, Ehbp1l1, Eif4ebp1, Emilin2, Emp1, Emp3, En1, Eng, Eno2, Nbl1, Erfe, Esam, F2r,
Fam162a, Fam20a, Fbln2, Fbn1, Fcgr3, Fcgrt, Fgf21, Fgf7, Fhl1, Fkbp10, Fkbp1a, Flnc, Flrt2, Fn1, Foxs1, Fpr2, Fstl1, Fstl3, Fxyd5, Gadd45g, Gask1b, Gdf15, Gfpt2, Glipr1, Glipr2,
Gng10, Gpc1, Gpr176, Gpx3, Gpx7, Gpx8, Gsn, Gstm2, Gsto1, H2bc11, H2bc12, H2bc14, H2bc7, H2bc9, H4c1, Has2, Hexa, Hic1, Hmga2-ps1, Hmox1, Hoxa5, Hoxb2, Hoxb4, Hoxb5, Hoxb7,
Hoxc6, Hoxc9, Hspb8, Hspg2, Htra1, Ifit3, Igfbp2, Igfbp6, Il11, Il1a, Il1b, Impact, Inhba, Irgm1, Irgm2, Isg15, Itga11, Itga5, Itgb5, Itpripl2, Kdelr3, Kif1a, Klhl30, Lamb2, Lamc1,
Laptm5, Lbh, Lgals1, Lgals3bp, Lgmn, LHFP, Lims2, Lox, Loxl1, Lpl, Lrrc15, Ly6a, Lyz1, Lyz2, Fez1, Maged2, Marcks, Mdm2, Medag, Meox1, Mfap5, Mgll, Mllt11, Mmp10, Mmp2,
Mmp23, Mmp3, Mmp9, Mrgprf, Mtap, Mtpn, Mxra7, Mxra8, Myadm, Myl9, Mylk, Ncam1, Ndn, Nes, Nfatc4, Ngf, Nid1, Nnmt, Nppb, Nrp1, Nt5dc2, Nudt16, Oat, Olfml2b, Olfml3,
Ostf1, P3h3, P3h4, P4ha2, Pappa, Parm1, Pcolce, Pdgfa, Pdgfrb, Pdia5, Pdlim1, Pdpn, Pip4k2a, Pla1a, Pla2g15, Plac8, Plk2, Plk3, Ppic, Ppp1r18, Prdx5, Prickle1, Prkg2, Prl2c2, Prl2c3,
Prl2c4, Prnp, Prr33, Ptgis, Ptk2, Pmp22, Tns1, Renbp, Rgs4, Cck, Rnase4, Ror2, Samd9l, Scarf2, Serf2, Serpina3n, Serpinf1, Serping1, Serpinh1, Sh3bgrl3, Sh3kbp1, Sif1, Slamf9, Slc25a45, Slc39a6,
Slc41a2, Slc6a12, Slit3, Smim15, Snhg18, Snx24, Snx30, Sparc, Sqstm1, Srm, Srpx2, Srxn1, Steap2, Stfa1, Stk17b, Syde1, Tagln, Tceal8, Tgfb1, Thap12, Thbs1, Thbs2, Thy1, Timp1, Tmem119,
Tmem126a, Tmem184b, Tmem97, Tmsb10, Tnc, Tpm1, Tpst1, Tsc22d2, Tshz3, Ttc7b, Tubb6, Twist2, Txndc5, Txnip, Uba6, Ube2l6, Uchl1, Ugcg, Unc5b, Usp18, Vasn, Vat1, Vegfa, Vgll3, Vim,
Vkorc1, Wnt5a, Wsb2, Yif1b, Zcchc24, Zeb1, Zyx

Gene list: Cyp27b1 KO mouse GSE40375 sample 2404
Study: GSE40375
